Organism: Homo sapiens
Source: Enrichr library LINCS L1000 Chem Pert
Set type: genes differentially expressed after treatment with a drug or compound
Resource: https://clue.io/

Up-regulated or higher (49):
ANK1, AKR1C3, CASP10, GNPAT, DSG2, EHMT1, C6orf47, CLCN7, RPL18, PGRMC1, PLXDC1, AMT, ASRGL1, EDA2R, CLEC4A, PLXNA1, AKAP13, EP400, CBFA2T2, AGPAT1, AGRN, SSTR3, ACBD3, CDHR1, GRID2,
RBM15B, SASH3, CNOT8, CD55, ADH5, GAPDH, ACO2, AMZ2, IFI44L, CCL5, CALM1, CENPN, DOCK6, PPP1R14B, C5, NOTCH1, NAXD, MNAT1, RGS5, ABCC3, STX1A, TMCO1, LHCGR, CNOT3

Down-regulated or lower (17):
- ADRA1A (adrenoceptor alpha 1A)
- IFNGR1 (interferon gamma receptor 1)
- DDX42 (DEAD-box helicase 42)
- LDB3 (LIM domain binding 3)
- DTNA (dystrobrevin alpha)
- GP9 (glycoprotein IX platelet)
- SNHG20 (small nucleolar RNA host gene 20)
- PPAN (peter pan homolog)
- HAVCR1 (hepatitis A virus cellular receptor 1)
- EED (embryonic ectoderm development)
- CLTB (clathrin light chain B)
- PTPN21 (protein tyrosine phosphatase non-receptor type 21)
- PRR5 (proline rich 5)
- NRG1 (neuregulin 1)
- HNRNPH3 (heterogeneous nuclear ribonucleoprotein H3)
- ZNF83 (zinc finger protein 83)
- ZNF821 (zinc finger protein 821)

Set: CPC019 VCAP 6H-BRD-K89451433-10.0
